# TMEM94

Organism: Homo sapiens
Source: CM4AI KOLF21J CRISPRi Gene Perturbation Atlas, Harmonizome

Up-regulated genes (216):
KCNU1, NCAPH, APOBEC4, TOMT, FIBIN, LPGAT1, SPDEF, S100G, TNFSF13, BFSP2, PRR4, IFITM2, MAMDC4, FAM9B, B3GNT8, MINPP1, SLC27A3, GLUD2, SLC17A6, B3GNT9, DERPC, COXFA4L2, SLC39A5, IGIP, DNAJC19,
PCDHGA3, FBXL2, MST1, FAM81B, CRY1, NLRP5, TLCD3A, ITGB7, CTSS, GATA5, GNG8, SLC5A10, DRG1, GCDH, ENDOG, KLHL28, CDH22, NPAS4, FOXD1, ALOXE3, SPDYE9, PLPP4, CFAP157, APMAP, ETNK1,
TAS2R46, CCNB3, CA7, CCND2, PRUNE1, ZNF578, RORC, TMEM171, CXCR4, NXPE1, STING1, SEC14L3, CPO, AKAP14, DUSP8, MBD3L3, ATG2A, OXT, ZNF365, TBC1D10C, NMUR2, SEC61B, PKP1, MISP, ODAPH,
OXGR1, OR52P1, OR6C2, CXCL1, TEKT1, FGF7, KCNA1, HTR1E, FAM209A, CX3CR1, CCDC196, SLFN12L, KCND3, CIMIP5, SERPINB12, ELAVL3, LGALS2, GH1, SOX18, LRRC10B, GNA15, REM2, MED16, TMIGD2, FETUB,
CCDC42, FAM90A11, RHOJ, CARD18, CALHM3, MAPK9, SPDYE11, MCCD1, SST, RNF227, HIC1, ATP6V1G2, DCAF4L1, SERPINB11, ADRB1, CIMAP1D, ETV3L, ITPKA, OTOR, H4C15, RGL2, H3-7, FABP3, DENND6A, NPM1,
DNAH8, PLB1, IGFL3, RAB40C, PF4V1, RAB3IL1, TGM7, TBC1D3L, SELENOO, NT5E, WNT4, NOX1, SERPINI2, MYADML2, OLIG2, NRROS, PTGER4, SPHK1, EYA1, CPA5, C1orf232, DSG1, NIM1K, PCDHA1, TBC1D3I,
STOML3, NSMAF, PRR15L, PPP1R14C, TTLL8, RPL18, ADM2, ERH, EMP1, ZC3H11D, ZMYND19, GCAT, LTB, DDC, CELA1, NR1I3, OR52E5, MLC1, ASB15, CLEC2A, BOLA2B, FCGR2B, C11orf87, CST4, TTC22,
CMA1, SFTPB, CDHR5, SERPINA11, PCDH20, MAPK6, RAP1GDS1, UQCC1, LRRD1, IP6K3, ACTR3C, PTGDR, APOL6, GPR150, PAX3, TMEM215, NEUROD1, PLAAT2, RAD21L1, MAGEC3, ZNF560, ASAH2, SLC13A1, LGALSL, ITIH6,
TSPYL6, GCNT3, VN1R2, NAGA, TSLP, CIMIP4, CABP7, GPR61, CELF4, TRIM29, LOC124900192, TEKT5, OLFM4, AMHR2, CPNE7, KCNK16
